BRD-K64642496_-666_A375_24.0_h_40.0_um
Homo sapiens, Harmonizome dataset LINCS L1000 CMAP Signatures of Differentially Expressed Genes for Small Molecules

Set type: small molecule perturbation
Association: gene-small molecule associations by differential expression of gene following small molecule perturbation
Measurement: gene expression by L1000 assay

Increased expression (96):
1060P11.3, AARS1, ARHGEF2, ARMCX3, ASNS, ASS1, ATF3, ATF6, CARS1, CBS, CCNA1, CD164, CD55, CDKN1A, CEBPG, CEMIP, CLDN3, CLDN4, CLDN7, CLIC4, COG5, COPA, CSRP1, CSTA, CTH,
CTSL, DDIT3, DDIT4, DNAJB9, DNAJC10, DUSP1, EPB41L4B, EPRS1, FHL2, GADD45A, GARS1, GFPT1, GLRX, GRB10, GTPBP2, HERPUD1, HMOX1, HSPA6, HTATIP2, IARS1, IFRD1, IGFBP3, ISG20, JAG1, LARP6,
LY96, MARS1, MCFD2, MMP1, MOCOS, MVP, MYO1D, NCF2, NEAT1, NFIL3, NIBAN1, NIT1, NT5E, NUCB2, NUPR1, OGT, P4HA2, PCK2, PHGDH, PHLDA2, PLA2G2A, PLSCR3, PSAT1, PTP4A3, PYCR1,
RBCK1, RPS6KA2, SARS1, SEC22B, SEC23B, SHMT2, SLC67A1, SLC7A11, STC2, TARS1, THBD, TNNT1, TPP1, TRIB3, TXNRD1, VAT1, VEGFA, WARS1, WIPI1, XBP1, XPOT

Decreased expression (79):
- PBK (PDZ binding kinase)
- SPARC (secreted protein acidic and cysteine rich)
- DBF4 (DBF4-CDC7 kinase regulatory subunit)
- MYBL2 (MYB proto-oncogene like 2)
- MYBL1 (MYB proto-oncogene like 1)
- H4C3 (H4 clustered histone 3)
- AKAP7 (A-kinase anchoring protein 7)
- EBP (EBP cholestenol delta-isomerase)
- F2R (coagulation factor II thrombin receptor)
- AURKB (aurora kinase B)
- CD320 (CD320 molecule)
- NUSAP1 (nucleolar and spindle associated protein 1)
- PSRC1 (proline and serine rich coiled-coil 1)
- CENPA (centromere protein A)
- CCNA2 (cyclin A2)
- TYMS (thymidylate synthetase)
- PCLAF (PCNA clamp associated factor)
- TIAM1 (TIAM Rac1 associated GEF 1)
- MAD2L1 (mitotic arrest deficient 2 like 1)
- GTSE1 (G2 and S-phase expressed 1)
- FGFR3 (fibroblast growth factor receptor 3)
- CDK1 (cyclin dependent kinase 1)
- ENPP2 (ectonucleotide pyrophosphatase/phosphodiesterase 2)
- SPC25 (SPC25 component of NDC80 kinetochore complex)
- ENC1 (ectodermal-neural cortex 1)
- CXCL14 (C-X-C motif chemokine ligand 14)
- RAD54B (RAD54 homolog B)
- ACAT2 (acetyl-CoA acetyltransferase 2)
- KIF15 (kinesin family member 15)
- KIF11 (kinesin family member 11)
- DLGAP5 (DLG associated protein 5)
- DKK1 (dickkopf Wnt signaling pathway inhibitor 1)
- NPTX2 (neuronal pentraxin 2)
- NME4 (NME/NM23 nucleoside diphosphate kinase 4)
- TK1 (thymidine kinase 1)
- KIF20A (kinesin family member 20A)
- TPM1 (tropomyosin 1)
- ARL6IP1 (ARL6 interacting reticulophagy regulator 1)
- KIF14 (kinesin family member 14)
- DTL (denticleless E3 ubiquitin protein ligase adapter)
- KRT5 (keratin 5)
- GSTM3 (glutathione S-transferase mu 3)
- CCNE2 (cyclin E2)
- TMEM97 (transmembrane protein 97)
- CENPF (centromere protein F)
- MMP9 (matrix metallopeptidase 9)
- BIRC5 (baculoviral IAP repeat containing 5)
- CENPU (centromere protein U)
- ADI1 (acireductone dioxygenase 1)
- GINS2 (GINS complex subunit 2)
- JADE2 (jade family PHD finger 2)
- ASPM (assembly factor for spindle microtubules)
- CALD1 (caldesmon 1)
- RRM2 (ribonucleotide reductase regulatory subunit M2)
- CCNF (cyclin F)
- TTK (TTK protein kinase)
- TUBB4B (tubulin beta 4B class IVb)
- KIF18B (kinesin family member 18B)
- NCAPG (non-SMC condensin I complex subunit G)
- AURKA (aurora kinase A)
- TMT1A (thiol methyltransferase 1A)
- TOP2A (DNA topoisomerase II alpha)
- VCAM1 (vascular cell adhesion molecule 1)
- CTNNAL1 (catenin alpha like 1)
- POLE2 (DNA polymerase epsilon 2, accessory subunit)
- KPNA2 (karyopherin subunit alpha 2)
- S100A10 (S100 calcium binding protein A10)
- STMN1 (stathmin 1)
- MCM5 (minichromosome maintenance complex component 5)
- SRSF2 (serine and arginine rich splicing factor 2)
- MKI67 (marker of proliferation Ki-67)
- STOM (stomatin)
- TACC1 (transforming acidic coiled-coil containing protein 1)
- SMAD3 (SMAD family member 3)
- CDKN3 (cyclin dependent kinase inhibitor 3)
- DCK (deoxycytidine kinase)
- ZWINT (ZW10 interacting kinetochore protein)
- USP7 (ubiquitin specific peptidase 7)
- DHCR24 (24-dehydrocholesterol reductase)
